Set: STK11 KO MOUSE GSE24765 SAMPLE 3003
Species: Mus musculus
Database: KEA3, kinase perturbations GEO library
Content: genes that change after a single kinase is perturbed (GEO study)

Genes (172):
Stmp1, Morf4l1-ps1, Abhd4, Acox1, Adcy7, Adgrl4, Anxa1, Arid2, Armcx2, Atp6ap2, B2m, BC094435, Bptf, C78339, Camp, Casp4, Cd1d1, Cd24a, Cggbp1, Chchd2, Chil3, Cited2, Clk1, Cmas, Coro1a,
Cox7a2l, Ctse, Dennd5a, Dgkz, Ebi3, Eef1a1, Eef1b2, Eif3f, Epc1, Ero1a, F2r, Flt3, Fpr2, Gdpd3, Glul, Rps18-ps6, Gm10268, Gm10335, Gm12191, Gm12508, Zfp982, Gm13430, Gm16409, Ubb-ps, GM19558,
Gm4076, Gm5805, Gm7536, Gm8225, Gprasp1, Greb1, Grina, H2-K1, H2-M3, H2-Q6, H2-Q7, Hlf, Ifitm1, Igh-VJ558, Igkj1, Igkv8-30, Itih5, Krt18, Lcn2, Limd2, LOC100503055, LOC100503721, LOC100505088, LOC630855, Lrrfip2,
Lst1, Ltbp3, Ltf, Lyz1, Lyz2, Mat2a, Meis1, Nfkbia, Ngp, Ca2, Ear2, Oaz1, Pdk1, Pdzk1ip1, Pisd-ps3, Plek, Psenen, Ptpn18, Ptprc, Pttg1ip, Rack1, Ramp1, Rbm7, Rcsd1, Retreg1,
Rgs18, Ripor2, Rnf181, Rpl10a, Rpl11, Rpl13, Rpl13a, Rpl14, Rpl15, Rpl17-ps10, Rpl17-ps9, Rpl18, Rpl23a, Rpl24, Rpl26, Rpl27, Rpl27a, Rpl28, Rpl3, Rpl35, Rpl35a, Rpl36, Rpl37a, Rpl39, Rpl5,
Rpl6, Rpl9, Rps10, Rps11, Rps12, Rps13, Rps14, Rps15, Rps16-ps2, Rps18, Rps20, Rps21, Rps27a, Rps27rt, Rps28, Rps29, Rps3, Rps3a1, Rps4x, Rps5, Rps6-ps2, Rps6-ps4, Rps8, Rpsa, Rsrp1,
S100a8, S100a9, Selenop, Shisa5, Slc15a2, Slc25a36, Slc25a53, Smpdl3a, Snx17, Spns2, St8sia4, Tprg1l, Tpt1, Tsc22d1, Tspan13, Tuba1a, Tuba1b, Txnip, Uba52, Ubp1, Ypel3, Zfand5
